# NFE2L2 KO MOUSE GSE18344 CREEDSID GENE 962 UP

Organism: Mus musculus (genes given as human orthologs)
Source: ChEA3 benchmark signatures
Content: genes that go up after a single transcription factor is knocked out, knocked down or overexpressed (GEO study)

Genes (241):
ST6GALNAC4, CTSE, SP5, EMC9, CXCL3, MRAP2, AMHR2, TTN, DMBT1, MCOLN3, HMGCS2, TRIM63, MRGPRF, PGAM2, BEX2, PCP4L1, ZBTB39, MYL7, FREM1, ESM1, TLE6, KIF7, COLGALT2, CTDP1, CXCL13,
GYS2, SFXN4, AMY1A, MYH6, OBSCN, CALML3, ADIG, PCDH7, GLP1R, MYOZ2, CYP26B1, GDPD3, TNNT1, MYH7, GDNF, DDT, DCAF17, COX7A1, RBM20, TNNC1, TRMT61B, C2CD4B, RETSAT, GSN, CDH13,
CNMD, CFD, KRT5, CMYA5, P2RX5, LMCD1, H19, RETN, SNAI1, VSIG4, COX6A2, SOX13, MYL4, NPPA, FABP4, HOXA2, ENO2, LUM, BAIAP3, PLEKHD1, ATP13A4, PROZ, CCL17, FHL2, CYBRD1,
COX8BP, CIDEC, CLYBL, OMD, HRC, MYOM2, EPHX2, FST, AOC3, UPF1, SLC25A29, CASQ2, H3C2, HEYL, PLN, FBP1, ME3, MYL3, ECHDC3, SLC27A3, TESK2, MAP3K6, NID2, GDF10, FLT3,
ELOVL6, NPTX1, OTOP1, MUC16, PSCA, NPY, PCP4, SIX5, GALNT15, TRIM54, CCDC122, GOLM2, SLC2A4, PAM, NPL, MYBPHL, HDHD3, HAUS5, ADIPOQ, BEX4, ACOT1, EGFL8, UTS2R, DGAT2, ADTRP,
PLIN4, LGALS4, ANXA9, PCK1, TNNT3, KRT15, CPT1C, SNCG, QPCT, PRMT8, COMP, BCHE, PRSS22, SLN, ST8SIA2, RYR2, HAS3, ENO3, TRARG1, NAP1L5, TECRL, NMNAT2, IGHG1, SEC16B, UCP1,
TNFSF9, TRIM68, BEX1, ITGBL1, FOLR2, METTL8, SGCA, NFIL3, PLA2G4F, ACKR1, ACTN2, LDB3, TUBB4A, SLC47A1, MYLK3, MYL1, SMPX, MB, TMEM59L, ELN, SLC27A1, LTF, GSTT1, CTSK, SMOC2,
GRIN2C, TCAP, RBM45, CORIN, NDRG4, MBP, RBP7, FASN, NEGR1, FGF12, WDR19, MYBPC3, ALDH1B1, CKM, SYBU, DHRS7C, PYGM, CIDEA, LMOD2, CPT1B, MTIF3, TSACC, CNR1, PFKFB1, BAIAP2L1,
HAMP, ACACA, KLHL41, SPINK4, SLC13A2, CSRP3, MLIP, AGPAT2, THBS3, L3HYPDH, TTC21B, METAP1D, SRL, CYP2E1, H4C3, CST8, CD163, MYOM1, FHOD3, ITGB1BP2, NT5DC2, PDK4, MRAP, SCARA3, TMEM45B,
MORN4, TNNT2, POPDC2, CD207, FSD2, THRSP, LMOD1, CKMT2, H2BC21, CALCA, C1QTNF3, TNNI3, PPP1R16B, TMEM182, RWDD2A, TMOD4
